# fluoxetine-2453

Organism: Homo sapiens
Source: Harmonizome dataset CMAP Signatures of Differentially Expressed Genes for Small Molecules
Set type: small molecule perturbation
Association: gene-small molecule associations by differential expression of gene following small molecule perturbation
Measurement: gene expression by microarray

Increased expression (95):
ACTN2 ADCY9 AIF1 APLP2 AREG ATF7 AURKA BACH1 BCAS3 BCL6 BCR BMERB1 BRF1 C11orf16 CACNB3 CACNG4 CBR3 CCDC85C CCSER2 CHN2 CLOCK COL9A3 CROT CYP1B1 DLC1
DSC3 DTNB EDRF1 EIF1 EML2 EPOR ERAP1 FCAR FZR1 GJC2 GMPR GPR161 GSDMB GSK3A GTSE1 HOXD11 IGFBP5 INO80B IRF2BP1 JUND KIF5A KPLCE LENEP LILRB3 LTBP2
MAP3K6 MAP4 MAPK14 MMP14 NDRG2 NPC1 OLFM1 OR10J1 OTUB1 PCDHB1 PDE4C PFKFB4 PHACTR4 PIP4K2B PLCB3 PLCD1 PLK3 PRY RIPK1 RPL10L RPS4Y1 RSPH14 RXRB SEC24A SGCD
SIGLEC8 SIGLEC9 SLC1A3 SLC24A3 SLC49A3 SLCO2B1 SOS2 SVEP1 SYDE1 TAT TBC1D9 TMT1A TNFSF10 TNFSF14 TPM1 TRIM25 WDR55 ZC3H13 ZNF665 ZNF93

Decreased expression (99):
ACADS ACADSB ACTR8 ADAMTS5 ADTRP AGPAT3 ATP7B BAK1 BCAR3 BEST1 BRAF CCDC71 CD79A CENPB CENPT CES3 CHST7 CIDEC COQ6 CRELD1 CRY2 CTC1 CXCL2 DDX60 DGAT1
DGKG DHDDS DOK3 DPEP2 EEIG1 EMID1 EPHA4 F13A1 FBP1 FGF23 FSTL3 GALE GATA6 GJA8 GRIP2 H2BC15 HNRNPA3P1 HOXC8 IFI6 IL2 IMPDH1 KLHL21 KLHL36 LNPEP LY6D
LZTS3 MANSC1 MEFV MTHFSD NOTCH4 NXPH4 OVGP1 OXCT2 P2RY11 PARP3 PER3 PGGHG PLEKHA1 POLH PPP1R3C PRF1 PRSS53 RAB33A RAB3A RHOBTB1 RIN1 RNF121 SFT2D2 SH2D4A SIGLEC15
SLC5A2 SNAI1 SPATA20 SPATA2L SSBP3 STX1A TAB1 TEDC2 TFAP4 TICAM1 TIMP2 TMEM268 TOM1 TTLL1 TUBA4B VASH1 VEGFC WNT16 XAB2 YY2 ZNF276 ZNF34 ZNF747 ZNF76
